# Betrixaban

Organism: Homo sapiens
Source: Enrichr library LINCS L1000 Chem Pert Consensus Sigs
Set type: genes differentially expressed after treatment with a drug or compound
Resource: https://maayanlab.cloud/sigcom-lincs/#/Download

Up-regulated or higher (246):
FSD1, CAV1, PSCA, CSGALNACT1, GJA1, CD40, F5, PDLIM2, ACVR1B, PANK2, TARP, REG1A, SC5D, AMDHD2, NKX3-1, CBR3, TFDP2, SERHL2, PDK3, CHPT1, CIAO3, PVALB, NELL2, SLCO4A1, HACD3,
DYNLRB1, PERP, PSMC2, FGFR3, HNMT, CD99, SMPDL3A, MAOA, HSPA4, COL3A1, WWC1, IL6R, CALD1, CCL8, ATP6V0E2, CASP10, TCF12, PRDX4, HPGD, ZNHIT1, CREB1, NR3C1, DEFA5, SGK1, CLU,
NIF3L1, NDP, MAGEA3, CPE, ARHGEF3, RBM42, ZBTB18, UCP2, PUS7, PGAM1, BBX, DSE, GTF3A, SCP2, EMP3, TUBA1A, GPRC5B, SMAD1, PTGER4, PPA1, PMEPA1, IMPA1, SLC38A1, ITGB1BP1, GTPBP8,
MBP, CPVL, TMEM259, NSL1, SELENOP, MSMB, FABP7, INHBE, HSPA6, ZNF395, CP, UBE2C, PON3, SSR4, PSMD8, SST, PPP1R3C, DAPK1, CXCL13, POLR2I, TENT4A, CCNB1, GPX3, IFNG, PQBP1,
PSMA3, SCML1, DCXR, CROT, GBP1, TFPI, CHN1, AK4, TESK1, SNRPB, COG5, MAP7, CLDN1, KIAA0753, ADA, NXT2, TNFAIP8, PRMT1, ID3, BET1, EGFL6, PSMA6, CLGN, UGP2, CFH,
CLCA4, CYP26B1, ABCD3, TMPRSS2, IGFBP1, PLA2G2A, AKR1C3, LUM, NUAK1, PCOLCE2, NME1, PLA2G4A, HLA-DQA1, CDK2AP2, FRZB, DNM1L, AHCY, PON2, PLPP3, NAT1, MCTS1, CRTAM, GPI, GINS1, STK26,
FABP6, CSTA, EIF5A, ECM2, PSMA5, TPD52, SEMA6A, IFITM1, DNAJA3, CYB5A, L1CAM, CKS1B, CLC, LPAR6, CDKN2A, PDCD6, PHACTR2, LEPROT, HOPX, ZNF146, POP7, CXCL9, CCNE1, PUF60, IL32,
POLE2, CPS1, MKKS, TMEM126B, ORC1, LOX, TMEM106B, TTC33, SLC39A14, SLC16A1, TXNL4B, FGFR2, CCT5, ARNT2, ERVMER34-1, RAI2, AQP3, SUV39H1, GUCY1A1, CASP3, CHN2, SEPHS2, DUT, MMP10, ADH1C,
FMR1, LOXL1, VAMP7, CEACAM6, PSMA1, KLK3, NUDT1, CKB, SPARCL1, KLK2, TXNDC9, ATP5MF, LBP, TSPAN4, RETREG1, FKBP4, CCNC, SERPING1, PDXK, PRKACB, LMO4, EHF, NF2, ARG2, MLLT11,
DCN, GREM2, SORD, PCNA, TSPAN8, STAP2, HSP90AA1, GPNMB, CXCL14, CYCS, SLC38A4, TDO2, PEX11A, SDC2, S100A2, EFHC2, HSPH1, BID, PPOX, IDH2, DCLRE1C

Down-regulated or lower (245):
ADCY1, ADCY9, ADGRF5, AGAP1, AGR2, AGTPBP1, AK1, ALDH1A3, ALOX5AP, APBB2, APOD, ARAP3, AREG, ASCL1, ATP8A1, ATP8B1, BAMBI, BEX1, BSPRY, C2CD5, CA12, CACNA2D2, CAPN3, CAPRIN2, CARD10,
CAVIN3, CCDC28B, CCN1, CCN2, CCR7, CD200, CD55, CDC20, CDKN1A, CH25H, CHGB, CHL1, CHRDL1, CIT, CLDN3, CLIC5, COG7, COX7A1, CRABP1, CREB3L1, CRK, CRYBG1, CTSH, CX3CR1, CXCL12,
CXCL8, DAAM1, DKK1, DLC1, DLK1, DNAJC10, DRAM1, E2F2, EGR1, EHD2, EMP2, EPN2, EREG, ESR1, F2R, FBN2, FEZ1, FGFBP1, FN1, FOS, FOSB, FSCN1, G0S2, GALC, GASK1B,
GATA3, GATA6, GDF15, GNA13, GNA14, GREB1, GRN, GSDME, HAS2, HBEGF, HEATR1, HERC1, HIP1, HNRNPH1, HOXC10, HSDL2, HTR2B, IER2, IER3, IER5, IGFBP4, IKBKE, IKZF1, IPO13, ITGA6,
ITPR3, JMJD6, KDM3A, KLF2, KLF6, LAMP3, LAP3, LGALS3, LPXN, LRRC32, LSM5, LTBP1, LTBP2, LXN, LY86, MAMLD1, MAP3K6, MAPK13, MBOAT7, MEF2C, MEIS2, MFAP2, MGP, MICAL1, MKNK2,
MYB, MYBL1, MYO6, NBL1, NDRG4, NMRK1, NPC2, NRCAM, NRIP1, NT5E, P2RX4, PABPC4, PADI2, PAM, PAPSS2, PCGF2, PCTP, PDZD2, PEG10, PHC2, PHLDA1, PHLDA2, PLAT, PLIN3, PLLP,
PLSCR3, PLSCR4, PNISR, POSTN, PPP1R13B, PRSS3, PSIP1, PTGIS, PTP4A2, PTPRN2, PTX3, RAB20, RAB23, RAMP3, RASA4, RBP1, RBPMS, RELB, RET, RGS1, RGS4, RHBDF1, RHOB, RNF19B, RPRD2,
RPS6KA2, RSRP1, S100A11, S100A12, S100A6, SATB2, SCG5, SERPINA1, SERPINA3, SERPINA5, SERPINB1, SERPINB2, SERPINE2, SFRP1, SIPA1L1, SIRT3, SLC27A3, SLC75A1, SLC7A11, SMAGP, SMYD3, SNAP25, SNCA, SNX7, SPRY2,
SPRY4, SPTBN1, SQOR, SQSTM1, SRPX, SRPX2, SSH1, STAC, STC2, STK10, STUB1, SUCO, SULF1, SUSD4, SYT11, TACSTD2, TEK, TERF2IP, TFEB, TFF3, TFPI2, TGFBR2, TGFBR3, THBD, THBS1,
THBS2, TIMP1, TIMP3, TLE4, TMEM164, TPBG, TRH, TRIOBP, TRPV2, TTC39A, UBR4, UBR5, UGCG, VCAN, VPS13B, WIPI1, XYLT1, ZMAT3, ZNF160, ZNF423
